Organism: Homo sapiens
Source: Enrichr library Sciplex Drug Perturbation Signatures 2025
Set type: genes differentially expressed after treatment with a drug or compound
Resource: https://jaspar.elixir.no/

Up-regulated or higher (500):
SLC38A10, ATG7, TMEM63A, COA1, FOXK2, UBE2D2, OIP5, RHOT1, PTCD3, ZNFX1, SORCS1, CENPP, RAD23A, CYBA, RSL24D1, NCAPD2, SLC2A1, EEF1A1, NAP1L4, INTS4, POLR3C, TCF7L2, IDE, KCMF1, VMP1,
SPG11, SMARCC1, CAPZB, SRSF6, ZFHX3, USP48, SH3D19, ABTB2, MUCL1, RPLP1, LMNB2, RRAS2, RPS5, PSME4, LDLRAD4, COX6A1, SH3YL1, PPP4R2, SERPINA2, RPL14, IPO4, MYBL2, MAP3K20, WASF2, SQSTM1,
TPI1, CIB1, CTSD, RANBP9, AGR2, ATP1B1, TSEN2, ASAP2, ZCCHC7, TPRN, CALU, ABAT, RRP1B, ARID1A, PRIM1, ANK3, EIF4E2, PRPF40A, NBAS, MTHFD1L, AGAP1, PFDN4, RPL10A, AQR, TIAM1,
HSPBP1, GRHL2, RPSA, CASK, KANK2, RPS9, MYO9A, PACS1, ODF2, GAPDH, ADGRA3, AGPAT3, MSI2, TRIM37, OLA1, KRT18, RPL18, TPM4, UBE2N, RILPL1, CLASP2, EIF1, ITGB4, CUX1, PIGT,
JOSD2, ERCC4, CAND1, UGDH, SMIM14, ARFGEF1, PPP3CA, RARS1, SGMS1, GLCCI1, PHACTR4, STXBP5, CEP83, BRIP1, RRP12, TMEM120B, SETD2, RPLP0, RELCH, ST6GALNAC2, PDXK, ARHGAP10, CHPF, SF3B3, PUS7,
IGFBP5, PIK3CB, ZMYM5, MRPL37, WWC2, SMC5, ARID4B, YWHAZ, FLNA, CIAO3, KCND3, PPIA, TSPAN31, PHACTR2, MYOF, DGKH, PTPN13, PAWR, FANCA, MYO5A, PDZD8, NOTCH2, RPL30, ATP6V0E1, FOXO1,
MYL6, IGSF1, LLGL2, AZIN1, CERT1, POLR3A, NEBL, SCAF11, RPL29, TRIM26, CNOT2, ATP5F1C, DOCK1, SRSF2, NOL11, PKN2, FBXO11, GATAD2A, PSMG2, GTF2F2, WDR43, EIF5, MED27, VGLL4, EIF4G3,
ASCC2, PLEKHA6, ATOSA, IDH2, ZYX, HERC4, SULT2B1, CTNNB1, SIPA1L3, CMC2, RAB2A, POLR2A, RBM3, RPLP2, TFF1, SPRED2, RBBP7, CHST15, NT5C2, RHPN2, BASP1, NHS, PPP2R3A, SYDE2, RAB7A,
NAV1, NONO, STAU1, PRIM2, MRPL13, MGST1, PCED1B, RPL32, ENO1, RPL7A, APPBP2, FZR1, TMEM97, STAT3, RBM25, TOP1, MGMT, PRDX4, LARP1, PIK3C2A, RPS3, ZNF33B, ITGA3, KPNA1, LRRC58,
PTPRE, DIP2C, FCHSD2, EMC7, PAPSS2, VAV3, RPL37A, AVPI1, RACK1, ZFPM1, TRIM28, SYTL2, FBXW8, ATF7IP2, PLEC, STX18, CDR2, PIP5K1A, FAU, CDC42BPA, FNBP4, RPL15, POTEF, SFXN1, RPL19,
RBMX, RPS24, PITPNC1, CABLES1, GMPS, GPC6, TOB1, UBL4A, MACO1, NT5C3A, RNF168, PITPNA, ABCB9, BLM, RPL37, MDM2, NQO1, CUL2, FGF12, ERC2, CENPB, EEF1D, UBP1, MYL12A, RUFY1,
ST3GAL1, LRRC59, COBLL1, NKTR, WDR81, SLC3A2, KHDRBS1, HSPB1, RLF, TM7SF3, CST3, MDN1, ADNP, R3HCC1L, PDE8A, NOL10, RAB8A, HMOX2, STIP1, RPL23A, RAB10, NAV2, AMBRA1, PPP2R2D, RNF181,
PTBP2, GSTK1, ITGB1BP1, COX4I1, STC2, ABL2, HNRNPD, PHF20, RPS10, NFIB, UBE2R2, PPP6R3, SMARCA4, ERGIC3, PAF1, SKA2, S100A10, PATJ, BABAM2, RAD9A, LSR, FGF13, MISP, SLC4A10, PTEN,
KRT19, FBL, RPL12, TUBD1, FNBP1, KDM4C, DMD, EEF1A2, FASN, RPS17, NCAPG2, EML4, AP2S1, LRP5, LARP4B, SRP72, RPS14, BRF1, FLNB, SPIDR, SVIL, PI4KB, MORC3, PACSIN2, MAP3K2,
RAB31, CTDSP1, ECD, ATP2B1, RPL27, FXYD3, TUBA1B, MBNL3, KMT2C, SLC7A5, BCAS1, VTA1, VPS45, RTN4, KLHL29, BSG, CYRIB, TP53, TMEM117, LAMTOR1, ATIC, EIF3H, TUBB4B, HACD2, PTGES3,
SMARCA5, AFAP1, CHD6, ZNHIT1, CDC42SE2, ELAPOR1, RPL28, KAT6B, ATP13A1, RPS11, EIF3B, MYL12B, XKR6, MAPKAP1, LAMP2, AHCY, ATP5F1B, PDIA6, EEF2, PKM, HM13, WNK1, ELOVL6, MED13, COPG1,
TRIM33, COX5A, YWHAE, GLE1, CAMSAP2, GLB1, VPS72, ESRP1, DNM2, DIDO1, ABI2, NPEPPS, NEO1, EIF3I, ACTG1, ANKRD52, INPP4B, STX6, PTPRK, ZNF804B, COG4, GRIPAP1, DROSHA, FBXW11, SCAMP1,
PPM1D, UST, NAP1L1, ZFAND3, YY1AP1, ABHD12, NFATC3, ARMC8, PSMD8, PTGES2, PRKAR2A, CBFB, PRKCA, GNA14, RBPJ, PHIP, MAP2K1, WWP1, MMAB, JPT1, SERPINA3, GPRC5A, CTNNA3, MACC1, ELP2,
PCBP2, GFOD2, HLCS, TAF15, GAN, DYM, D2HGDH, DOCK9, RUNX1, IMP4, XPOT, CELF1, ZNF367, ERBB3, GCLC, RPL11, AP1G1, FKBP4, CD81, TRIM25, TXNRD1, LMBR1, GLYR1, THOC7, KRT8,
PITRM1, SLC7A6, RPS19, AGTPBP1, ATXN1, RPS21, RPL35A, STRN, FOXA1, RPL36, MYO5C, FERMT2, ARRDC1, IPO7, TAF4, NCOA3, BMP7, UBR5, ZNF609, VAV2, S100A11, UBA52, KRTAP11-1, DUSP16, RBM8A

Down-regulated or lower (498):
ABCA12, ACIN1, ADAM10, ADAR, ADCY1, ADCY6, ADGRG6, AFF4, AGFG1, AGO2, AHCTF1, AHNAK, AK1, AKAP9, ALCAM, AMMECR1, ANKLE2, ANKRD11, ANKRD13C, ANO6, APBB2, APLP2, APOD, AREG, ARHGAP24,
ARHGAP32, ARHGAP44, ARID1B, ARL15, ARMC9, ARSD, ASTN2, ASXL2, ATP6V0D1, ATXN7L1, AUTS2, AVL9, BAZ1B, BAZ2B, BCAS3, BCAS4, BCKDHB, BIRC6, BLTP2, BRCC3, BRD2, BTRC, CA4, CACNA1D, CADM1,
CALCR, CANX, CARM1, CCDC171, CCND1, CCNF, CCNI, CCT3, CD63, CDC14A, CDC27, CDC73, CDK19, CDK4, CDK5RAP2, CELSR2, CENPF, CEP112, CEP350, CERS6, CFDP1, CHD1L, CHD8, CIP2A, CLASP1,
CLIP1, CLTA, CNKSR3, COMMD10, COPE, COX5B, COX6C, COX8A, CPEB2, CPLANE1, CREBBP, CTCF, CTNND2, CXXC5, DAAM1, DCAF4, DCAF5, DCDC2, DCLK1, DHCR24, DHDDS, DIP2A, DIP2B, DLG5, DMTF1,
DNAAF9, DPM1, DPY19L4, DSPP, DSTYK, DTNB, EAPP, ECE1, EEIG2, EGLN3, EIF2AK2, EIF4G1, EIF4G2, ELOF1, EMP2, EMSY, EPB41L5, EPC1, EPHA4, EPHA6, EPHA7, EPS15L1, ERBB4, ERCC6, ERMP1,
ESF1, ESR1, EVL, EXOC4, EXOC6B, EZH1, FARS2, FBP1, FBXL17, FBXO9, FBXW7, FEZ2, FHIT, FIGN, FOXO3, FRMD5, FRYL, FUBP1, GALK2, GALNT3, GALNT6, GALNTL6, GATA3, GFRA1, GINM1,
GLG1, GMCL1, GNA12, GNAQ, GNAS, GNGT1, GOLGB1, GPATCH2, GPBP1L1, GPR137C, GRB2, GREB1, GRN, GSK3B, GTF2F1, H2AC6, H2AZ2, H3-3B, HBS1L, HDAC8, HDLBP, HEATR6, HECTD1, HELZ2, HERC1,
HIBCH, HIF1A, HIP1, HMGB1, HMGN1, HNRNPA2B1, HP1BP3, HS3ST3A1, HSP90B1, HSPA9, HSPD1, IER3, IFI27, IFI6, IFITM3, IGF1R, INTS6, IQGAP1, IRX3, ISG15, ITSN2, JARID2, KANSL1L, KBTBD2, KCNK1,
KCNK6, KCTD20, KDELR1, KDM2B, KDM3B, KIAA0319L, KIAA1958, KIDINS220, KMT2A, KMT5B, KYNU, LEO1, LGALS3BP, LGR4, LIN7A, LNPEP, LRBA, LRCH1, LRIG1, LRP11, LRP1B, LURAP1L, LYPD6, MACROD2, MALRD1,
MAML3, MAN1A1, MAP2K5, MAP3K1, MAP3K3, MAPK1, MAPK14, MAST4, MBD5, MCM9, MDM4, MECOM, MED13L, MFF, MIPEP, MKI67, MLH3, MLLT3, MMS22L, MNAT1, MON2, MPP7, MREG, MRPS34, MSH2,
MTCL2, MTDH, MTMR1, MTMR6, MUSK, MYCBP2, N4BP2L2, NAALADL2, NACC2, NAPEPLD, NARS2, NBPF10, NCBP3, NCKAP5, NCOR1, NEDD4L, NHP2, NHSL1, NIPBL, NOS1AP, NPAS3, NPNT, NR6A1, NRCAM, NRIP1,
NRP1, NSD1, NSD2, NSMCE2, NUCKS1, NUMA1, NXNL2, OPHN1, ORAI2, OST4, P4HB, PACS2, PAFAH1B1, PAN3, PARD3, PARD3B, PARD6B, PARP14, PARP6, PBX1, PBX3, PCCA, PCDH7, PCLO, PCNT,
PCYT1A, PDIA3, PDSS2, PEAK1, PEDS1, PFN1, PGR, PHB1, PHYKPL, PIK3R1, PKIB, PLCB1, PLK2, PLXDC2, PLXNA4, PMEPA1, POLR1A, PPA2, PPDPF, PPP1R12B, PPP1R13B, PPP2R5C, PPP2R5E, PPP3CB, PRKCE,
PRKCH, PRKCI, PRKCSH, PROC, PRPF6, PRR11, PRRC2C, PRRT3, PRSS23, PTPN3, PTPN4, PTPRJ, QTMAN, R3HDM2, RAB30, RABEP1, RABGAP1, RABGAP1L, RABL6, RAD21, RAD51B, RAI1, RALGAPA1, RANBP2, RASSF8,
RBBP6, RBBP8, RBM6, RDX, REPS1, RMND1, RMND5B, RNF13, RNF138, RNF149, RNF213, RPL27A, RPL35, RPS8, RSF1, SACK1B, SATB2, SCARB2, SCD, SCFD2, SCLT1, SDK1, SENP6, SERINC3, SET,
SETD5, SIL1, SIPA1L1, SLC1A5, SLC25A1, SLC25A24, SLC25A25, SLC2A10, SLC38A1, SLC39A11, SLC39A6, SLC7A2, SMARCC2, SMCHD1, SMURF2, SMYD3, SNRPA1, SNX6, SPATS2L, SPNS1, SREK1, SRPK2, SRRM1, SRRM2, SSR4,
STAG2, STARD13, STC1, STK10, STK24, STRBP, STRN3, SULF2, SUMF1, SYNE2, SYTL4, TACC1, TAF1B, TAMM41, TANC2, TANK, TBC1D5, TBC1D9, TBL1X, TCF12, TET2, THBS1, TLE1, TMCC1, TMEM150C,
TMEM164, TMEM178B, TMEM245, TMEM64, TNPO3, TNRC6B, TOP2B, TOR1AIP2, TPBG, TPR, TPT1, TRA2A, TRAPPC12, TRAPPC8, TRIM24, TRIP11, TRPM7, TRPS1, TTC17, TTL, TTLL10, TUBB, TUG1, TXNIP, U2SURP,
UACA, UBAC1, UBE2B, UBE2E2, UBE4B, UBL3, UBN2, UBTF, UBXN7, UGCG, UGGT1, UIMC1, UNK, USO1, USP32, USP34, USP37, USP47, VIRMA, VOPP1, VPS13B, VPS54, WAPL, WDHD1, WDR59,
WWOX, WWP2, XBP1, XPR1, XRCC6, XRN1, XXYLT1, YAP1, YME1L1, YWHAB, YY1, ZC3H14, ZC3H3, ZIC1, ZMYND11, ZNF124, ZNF292, ZNF37A, ZNF496, ZNF654, ZNF791, ZNRF3, ZZEF1

Set: MCF7 FLLL32 100NM 24H
